BRD-K24639784
Homo sapiens, Harmonizome dataset LINCS L1000 CMAP Chemical Perturbation Consensus Signatures

Set type: small molecule perturbation
Association: gene-small molecule associations by differential expression of gene following small molecule perturbation
Measurement: gene expression by L1000 assay

Increased expression (80):
- ELOVL6 (ELOVL fatty acid elongase 6)
- SLC1A4 (solute carrier family 1 member 4)
- MAT2A (methionine adenosyltransferase 2A)
- ADAMTS20 (ADAM metallopeptidase with thrombospondin type 1 motif 20)
- RPRM (reprimo, TP53 dependent G2 arrest mediator homolog)
- CGREF1 (cell growth regulator with EF-hand domain 1)
- CHRNG (cholinergic receptor nicotinic gamma subunit)
- CD9 (CD9 molecule)
- ANKRD26 (ankyrin repeat domain 26)
- CTSB (cathepsin B)
- DUSP13B (dual specificity phosphatase 13B)
- GP6 (glycoprotein VI platelet)
- LRRTM4 (leucine rich repeat transmembrane neuronal 4)
- STAMBPL1 (STAM binding protein like 1)
- TMPRSS15 (transmembrane serine protease 15)
- SEMA3D (semaphorin 3D)
- TDRKH (tudor and KH domain containing)
- PCDH11X (protocadherin 11 X-linked)
- MAGEC1 (MAGE family member C1)
- IFT140 (intraflagellar transport 140)
- EPPIN (epididymal peptidase inhibitor)
- ATP4B (ATPase H+/K+ transporting subunit beta)
- KCNG2 (potassium voltage-gated channel modifier subfamily G member 2)
- EHD3 (EH domain containing 3)
- THNSL1 (threonine synthase like 1)
- MCF2 (MCF.2 cell line derived transforming sequence)
- OR7E24 (olfactory receptor family 7 subfamily E member 24)
- TEX12 (testis expressed 12)
- FAM182A (family with sequence similarity 182 member A)
- RAB11FIP2 (RAB11 family interacting protein 2)
- MTNR1A (melatonin receptor 1A)
- ATRNL1 (attractin like 1)
- GKN1 (gastrokine 1)
- ATP4A (ATPase H+/K+ transporting subunit alpha)
- TLR4 (toll like receptor 4)
- VPREB1 (V-set pre-B cell surrogate light chain 1)
- SIGLEC8 (sialic acid binding Ig like lectin 8)
- TRPC1 (transient receptor potential cation channel subfamily C member 1)
- GRM5 (glutamate metabotropic receptor 5)
- GS1-600G8.3 (unknown transcript)
- PLA2G2D (phospholipase A2 group IID)
- VDAC1 (voltage dependent anion channel 1)
- MRPS2 (mitochondrial ribosomal protein S2)
- ADAM9 (ADAM metallopeptidase domain 9)
- ADAM3A (ADAM metallopeptidase domain 3A (pseudogene))
- TRIM45 (tripartite motif containing 45)
- GPD1L (glycerol-3-phosphate dehydrogenase 1 like)
- SMOX (spermine oxidase)
- LDOC1 (LDOC1 regulator of NFKB signaling)
- RAB40A (RAB40A, member RAS oncogene family)
- SMIM2 (small integral membrane protein 2)
- CDC14A (cell division cycle 14A)
- ATP5MF (ATP synthase membrane subunit f)
- ASTN1 (astrotactin 1)
- CACNA1C (calcium voltage-gated channel subunit alpha1 C)
- NFATC3 (nuclear factor of activated T cells 3)
- DESI1 (desumoylating isopeptidase 1)
- ST8SIA1 (ST8 alpha-N-acetyl-neuraminide alpha-2,8-sialyltransferase 1)
- UBASH3A (ubiquitin associated and SH3 domain containing A)
- TMPRSS11E (transmembrane serine protease 11E)
- SLC9A8 (solute carrier family 9 member A8)
- RAP2A (RAP2A, member of RAS oncogene family)
- CYRIA (CYFIP related Rac1 interactor A)
- GAGE1 (G antigen 1)
- MT2A (metallothionein 2A)
- CT62 (cancer/testis associated 62)
- BATF (basic leucine zipper ATF-like transcription factor)
- TPTE (transmembrane phosphatase with tensin homology)
- PTPRH (protein tyrosine phosphatase receptor type H)
- MAST1 (microtubule associated serine/threonine kinase 1)
- IFNA8 (interferon alpha 8)
- ID4 (inhibitor of DNA binding 4)
- MTMR11 (myotubularin related protein 11)
- PSMD4 (proteasome 26S subunit ubiquitin receptor, non-ATPase 4)
- BTBD8 (BTB domain containing 8)
- SOHLH2 (spermatogenesis and oogenesis specific basic helix-loop-helix 2)
- POLR1HASP (POLR1H antisense, pseudogene)
- TMEM156 (transmembrane protein 156)
- CTF1 (cardiotrophin 1)
- CYLC1 (cylicin 1)

Decreased expression (62):
- HSD17B10 (hydroxysteroid 17-beta dehydrogenase 10)
- NGRN (neugrin, neurite outgrowth associated)
- OXA1L (OXA1L mitochondrial inner membrane insertase)
- PSMB5 (proteasome 20S subunit beta 5)
- APBB2 (amyloid beta precursor protein binding family B member 2)
- PTK2 (protein tyrosine kinase 2)
- DHRS7B (dehydrogenase/reductase 7B)
- ENOSF1 (enolase superfamily member 1)
- SLA (Src like adaptor)
- METTL17 (methyltransferase like 17)
- SPOP (speckle type BTB/POZ protein)
- FES (FES proto-oncogene, tyrosine kinase)
- PGCKA1 (PDCD10 and GCKIII kinases associated 1)
- MRPL20 (mitochondrial ribosomal protein L20)
- TM2D3 (TM2 domain containing 3)
- PRC1 (protein regulator of cytokinesis 1)
- CDC42 (cell division cycle 42)
- PNLIPRP1 (pancreatic lipase related protein 1)
- TRIM21 (tripartite motif containing 21)
- WDR73 (WD repeat domain 73)
- RAPGEF5 (Rap guanine nucleotide exchange factor 5)
- GAL3ST4 (galactose-3-O-sulfotransferase 4)
- APEX1 (apurinic/apyrimidinic endodeoxyribonuclease 1)
- TLR2 (toll like receptor 2)
- PRMT5 (protein arginine methyltransferase 5)
- MSRB1 (methionine sulfoxide reductase B1)
- ZNF384 (zinc finger protein 384)
- CCL15 (C-C motif chemokine ligand 15)
- FLT1 (fms related receptor tyrosine kinase 1)
- PSMB1 (proteasome 20S subunit beta 1)
- PIGB (phosphatidylinositol glycan anchor biosynthesis class B)
- SDR39U1 (short chain dehydrogenase/reductase family 39U member 1)
- MORF4L1 (mortality factor 4 like 1)
- SLC35B1 (solute carrier family 35 member B1)
- BEX3 (brain expressed X-linked 3)
- WDR70 (WD repeat domain 70)
- CLEC1A (C-type lectin domain family 1 member A)
- KLF7 (KLF transcription factor 7)
- GMPR2 (guanosine monophosphate reductase 2)
- ST20 (suppressor of tumorigenicity 20)
- FCHSD2 (FCH and double SH3 domains 2)
- CDC42SE1 (CDC42 small effector 1)
- MAP2K6 (mitogen-activated protein kinase kinase 6)
- KCNJ8 (potassium inwardly rectifying channel subfamily J member 8)
- BAD (BCL2 associated agonist of cell death)
- SNCAIP (synuclein alpha interacting protein)
- TOX4 (TOX high mobility group box family member 4)
- TMEM45A (transmembrane protein 45A)
- DNMBP (dynamin binding protein)
- FAF2 (Fas associated factor family member 2)
- LCMT2 (leucine carboxyl methyltransferase 2)
- DENND1A (DENN domain containing 1A)
- COMMD4 (COMM domain containing 4)
- DEDD (death effector domain containing)
- SLC28A3 (solute carrier family 28 member 3)
- NNAT (neuronatin)
- VPS33B (VPS33B late endosome and lysosome associated)
- SAR1A (secretion associated Ras related GTPase 1A)
- CFH (complement factor H)
- TSHZ2 (teashirt zinc finger homeobox 2)
- CD40 (CD40 molecule)
- LTB (lymphotoxin beta)
